# BA-77-NI61_1uM

Organism: Homo sapiens
Source: Harmonizome dataset NIBR DRUG-seq U2OS MoA Box Gene Expression Profiles
Set type: drug perturbation
Association: gene-drug perturbation associations by differential expression of gene following drug perturbation
Measurement: gene expression by RNA-seq

Dose=1uM, [6-(2-Chloro-4-methylphenyl)-3-morpholin-4-ylimidazo[1,2-a]pyridin-7-yl]methanamine (Novartis, 24849601)

Increased expression (9):
NCAPD2 SPATC1L SERP1 RPL18A PKMYT1 EIF3I TUBB GALNT12 HSPB1

Link: https://pubchem.ncbi.nlm.nih.gov/compound/24849601
